BB-48-VW67_0.1uM
Homo sapiens, Harmonizome dataset NIBR DRUG-seq U2OS MoA Box Gene Expression Profiles

Dose=0.1uM, 7-(2-cyclohexylethyl)-6-[4-(4-acetylpiperazin-1-yl)-2-fluorophenoxymethyl]-7H-pyrrolo[2,3-d]pyrimidine-2-carbonitrile, Cathepsin S Inhibitors targeting CTSS (Novartis, 25023785)

Link: https://pubchem.ncbi.nlm.nih.gov/compound/25023785
Set type: drug perturbation
Association: gene-drug perturbation associations by differential expression of gene following drug perturbation
Measurement: gene expression by RNA-seq

Increased expression (5):
THOC6, SRMS, URGCP-MRPS24, DCTN3, IFITM3

Decreased expression (1):
- RPL32 (ribosomal protein L32)
